Gene list: Transcriptome-Wide Thyroid Hormone-Dependent Heart GSE125596 1
Species: Mus musculus
Database: Enrichr library RNAseq Automatic GEO Signatures Mouse
Study: GSE125596
Set type: genes differentially expressed between conditions of a GEO RNA-seq study

Up-regulated or higher (250):
1500009L16Rik, 6430548M08Rik, Abcc5, Abracl, Acot1, Acot2, Acsl3, Adcy5, Afmid, Aldh1b1, Angptl4, Ankrd1, Ankrd45, Anln, Appl2, Arhgap1, Arhgap21, Arhgap39, Armcx2, Armcx3, Armcx4, Arvcf, Atat1, AW551984, B4galt6,
BC029214, BC034090, BC067074, Bcam, Bcl11a, Bend4, Bex1, Bex3, Bex4, Bhlhb9, Bmp7, Bub1, Bub1b, Cachd1, Ccdc136, Ccdc8, Ccn4, Ccna2, Ccnd2, Ccnd3, Cd1d1, Cdk1, Cdkl1, Cdon, Celsr1,
Cep128, Cep164, Cited1, Clmb, Cnn2, Cobl, Cp, Cpt1a, Creb5, Cspg4, Cttn, Cubn, Cul7, Cyria, Daam1, Dact3, Ddc, Ddr1, Dhdds, Dio2, Dixdc1, Dpysl3, Dstn, Ears2, Eda2r,
Eef1a1, Efna5, Efnb3, Elf4, Epb41l3, Fat1, Fbn2, Fras1, Frzb, Gas6, Gcnt1, Gm10476, Gm16425, Gm19587, Gng2, Gprasp1, Grb10, Grk3, Gsg1l, Haus8, Heatr5b, Hey2, Hic2, Hif3a, Hmgcs2,
Hmgn2, Hsp90aa1, Igf1r, Igf2r, Il23a, Insc, Jazf1, Jpt1, Kcna4, Kif1a, Kif26b, Klf11, Klhdc8b, Krt18, Krt8, Krt80, Lad1, Lamb1, Lgr4, Lix1l, Lmnb1, Lrrc1, Lrrfip1, Lta4h, Macroh2a2,
Maged1, Maged2, Map1a, Map1b, Mapk4, Mapre2, Marcksl1, Masp1, Mical1, Mical2, Mical3, Mt2, Mtss1, Mybpc2, Myh7, Myl9, Nagk, Ncam1, Ncs1, Nhsl1, Nipsnap3b, Nkain1, Nppa, Nrap, Nt5c2,
Nt5dc2, Ntn1, Ntn4, Osbpl5, Otoa, P4ha3, Pafah1b3, Parp4, Pbxip1, Pcbd1, Pdlim3, Pdzrn3, Perp, Pgrmc2, Phf24, Phlda3, Phldb2, Plagl1, Plppr1, Plxna4, Popdc1, Ppp1r14b, Prkag2, Prkag3, Prmt2,
Psat1, Ptgds, Ptk2b, Ptprd, Pwwp3b, Pycard, Pygl, Rab17, Ramp1, Rasd2, Renbp, Rimkla, Ripor2, Rnasel, Rnf122, Ror1, Rrm2, Rtl3, Rtn4, Rxfp1, Sardh, Scd4, Sema3b, Septin6, Serf1,
Sgsm2, Sh2d4a, Shisa4, Shroom3, Slc22a17, Slc38a1, Smarca1, Snap91, Snx33, Sorbs2, Sox12, Spag5, Spats2l, Spint2, Spon1, Spsb4, Src, St6galnac4, Stmn1, Strip2, Sulf2, Syde2, Synpo2l, Sytl2, Tax1bp3,
Tceal5, Tceal7, Tceal9, Tg, Tgfb1i1, Thbs4, Tiam2, Tmem164, Tmem71, Tmsb10, Tnfrsf19, Tnni1, Tns3, Top2a, Tox3, Tpm2, Trim35, Trim55, Tro, Tubb2b, Uhrf1, Usp11, Vash2, Vcam1, Zfp268

Down-regulated or lower (250):
Thrb, Rpl3l, Kcnb1, Rbm38, Hspb8, Tcp11l2, Gpx4, Tmem117, Sgca, Slc26a6, Phospho1, Larp1b, Nudt7, Cux2, Gm14890, Rilpl1, Wnt5a, Slc38a3, Coxfa4, Gpr146, Limch1, Pdlim4, Abcb9, Ddt, Snrpn,
Myoz2, Atp5pf, Myl3, Pcp4l1, Wfdc1, Oxct1, Pla2g5, Ogdh, Ndufc1, Slc22a4, Cpt2, Shld1, Acadvl, Pfdn1, Ndufb10, Ehd4, Slco3a1, 2310061I04Rik, Cox7b, Intu, Ctsb, Gpt2, Atp2a2, Alpl, Epas1,
Sucla2, Emilin2, Dynll2, Rtn2, Slc36a2, Me3, Cenpa, Sdhaf4, Ip6k3, Agtpbp1, Cox5a, Letm1, Pdhb, Phyh, Afap1l1, Tmem218, Coq9, Syt7, Chac1, Ldhd, Myh6, Map2k3, Hr, Atp5mc1, Pink1,
Mrpl55, Il15, Mpc2, Sqor, Pdp2, Tcap, Ndufa5, Drc8, Tmem41b, Bola3, Adora1, Hrc, Ckmt2, Trim54, Dcaf11, Higd1a, Hcn2, Spryd7, Cox7a1, Tmem143, Mrpl42, Akr1b1, Ucp2, Gcdh, Wnk2,
Vtn, Phkg1, Osgepl1, Kcnk3, Synpo2, Fitm2, Extl1, Grm1, Cox7c, Mdga1, Me1, Klhdc8a, Fyco1, Uqcrc1, Mpc1, Clpx, Cisd2, Cox8b, Mmut, Atp5pb, Ank, Abhd18, Kcnd3, Cngb3, Scn4a,
Wipf3, Gpcpd1, Ryr2, Bdnf, Tmem38a, Atp5pd, Tango2, Cdk18, Mtrnr2l7, Lrrc10, Tnni3, St3gal3, Got1, Mfap3l, Gm9790, Cyfip2, Egln3, Scp2, Strit1, Ppard, Hk2, Cdc34, Metrn, Dtna, Got2,
Anks1, Tnfaip2, Msrb1, Kcnd2, Lrrc15, Dgat2, Prodh, Myh14, Ttll1, Asb14, Tpm1, Art3, Perm1, Ndufs6, Ush1c, Chpt1, Tmem65, Ndufa1, Adk, Dhrs7, Tesc, Lmod3, Uqcrfs1, Wfs1, Lpin1,
Tbcel, Pcp4, Rab12, Lypd8l, Uqcrq, Rxrg, Itgb6, Ung, Alkbh7, Rbfox1, As3mt, Kcnv2, Fitm1, Psme4, Dmpk, Slc25a13, Eno3, Sorl1, A930018M24Rik, Lrtm1, Map7, Pxmp2, Htra1, Gstk1, Spop,
Sort1, Uqcr11, Slc2a4, Fblim1, Hjv, Idh3a, Prkab1, Bckdha, Smco1, Mccc2, Abcd2, Pcca, Tuba4a, Egln1, Atp1a2, Rp1, Pde7b, Stat5a, Hdlbp, Tnfaip8, Hibadh, Cmss1, Tuba8, Micos10, Klhl33,
Gatd3a, Mb, Mtfp1, Fndc5, Kcnj3, Ndufs8, Igsf1, Ndufs4, Abcc1, Ucp3, Fbxo31, Ivd, Fgf1, Prune2, Trim7, Slc25a33, Bsg, 9030619P08Rik, Plaat1, Art1, Gck, Coq10a, Spata33, Uqcrb, Tcaim
